CPC007 HA1E 24H-ncgc00183226-01-10.0
Homo sapiens, Enrichr library LINCS L1000 Chem Pert

Set type: genes differentially expressed after treatment with a drug or compound
Resource: https://clue.io/

Up-regulated or higher (96):
ABCB9 ABHD6 ABI2 ACAA2 ACTL7A ADAM17 ADAR ADD3 AFF1 AHCYL2 ALDH1L1 ALDH3A1 ALOX5AP ANK1 ANKRD12 AOX1 APEH ARHGAP19 ARL2BP ASCL3 ATG12 ATG3 ATP2A3 ATP2B3 ATP6V0E1
B9D2 BDH2 BICD2 BMP3 CASP6 CAV1 CAV2 CCR9 CDC14B CDK10 CDV3 CLCNKB CLIP1 CNMD COG2 COL2A1 COPZ1 CRB1 CTF1 DCAF11 DENR DMWD DNAH17 EP300 EYA2
GOLGB1 GPRASP3 HDC IGHM IL17RC INVS IPO7 ITGB3 ITIH4 KAT2B KIAA0319L L1CAM LAMB4 MAP2K2 MEIS3P1 MRPL15 MRPL24 MTMR7 NBR1 NCR3 NR2F6 NTRK2 OGT PLP1 PLS3
PLVAP PLXNA1 PPP1R7 RFPL2 RFX1 RIMS2 RNF34 RNH1 RPL18 RRN3 SERPINB3 SLC22A1 SLC30A10 SLC38A6 SLC3A2 SSTR3 ST3GAL6 TADA3 TCF3 TM2D3 XPNPEP2

Down-regulated or lower (32):
ACKR4 AMPD3 ARHGEF2 ASPH ASS1 ATP2A3 ATRX BGN CA5BP1 CARHSP1 CCL8 CDKN2A CHPF2 CHST3 CPS1 CYP1A1 DLGAP1 ETHE1 ETS2 FBLN2 GLB1L GOLPH3L H3-3B HAX1 HTR3A
KEAP1 L3MBTL1 MROH9 NAXD NOTCH1 PLEKHH3 ZNF79
